Gene set: CPC016 MCF7 24H-irinotecan hydrochloride trihydrate-10.0
Species: Homo sapiens
Database: Enrichr library LINCS L1000 Chem Pert
Set type: genes differentially expressed after treatment with a drug or compound
Resource: https://clue.io/

Up-regulated or higher (75):
ABCA5, ABCA6, ACAD8, ACSBG1, ADH5, AIRIM, ALOX5AP, AMACR, AMHR2, ANGEL2, AP1S1, APOE, BEX4, BHLHE40, BIN3, BNIP3, CA3, CALM1, CAPG, CCDC177, CDH8, CYP2A7P1, DCTD, DGAT1, DNAJC22,
DTX2, DUSP22, ELP4, ENDOU, FDFT1, FERMT2, FOXC2, GFPT1, GNAT1, GUF1, HACD3, HDGFL3, HTR2C, HTR5A, IMPG1, JAG2, JPT2, KAZN, LBP, LOX, MRPL15, NOSIP, NPAT, NPEPL1, NPR2,
NR1H2, OGFRL1, PKLR, PLCB3, PLPBP, PPFIBP2, PRR14, PTPRC, RABEPK, RAC2, REEP4, RELB, RPA1, RREB1, SH3BP5, TCF20, TDRD3, TRIM13, UBQLN2, WNT7A, WSB1, WSB2, ZNF10, ZNF821, ZNF83

Down-regulated or lower (90):
- CD47 (CD47 molecule)
- RETREG2 (reticulophagy regulator family member 2)
- DEGS1 (delta 4-desaturase, sphingolipid 1)
- LRRC41 (leucine rich repeat containing 41)
- COL11A2 (collagen type XI alpha 2 chain)
- APPBP2 (amyloid beta precursor protein binding protein 2)
- ATP2A3 (ATPase sarcoplasmic/endoplasmic reticulum Ca2+ transporting 3)
- SGF29 (SAGA complex associated factor 29)
- TIMM17B (translocase of inner mitochondrial membrane 17B)
- FGFR2 (fibroblast growth factor receptor 2)
- CELA2B (chymotrypsin like elastase 2B)
- FOLH1 (folate hydrolase 1)
- ZC2HC1C (zinc finger C2HC-type containing 1C)
- APBA1 (amyloid beta precursor protein binding family A member 1)
- CYP51A1 (cytochrome P450 family 51 subfamily A member 1)
- DBP (D-box binding PAR bZIP transcription factor)
- TFDP1 (transcription factor Dp-1)
- DSP (desmoplakin)
- GPAA1 (glycosylphosphatidylinositol anchor attachment 1)
- ADRB3 (adrenoceptor beta 3)
- TMCO1 (transmembrane and coiled-coil domains 1)
- FKBP14 (FKBP prolyl isomerase 14)
- STX1A (syntaxin 1A)
- IKBKE (inhibitor of nuclear factor kappa B kinase subunit epsilon)
- CIAO3 (cytosolic iron-sulfur assembly component 3)
- CIB2 (calcium and integrin binding family member 2)
- ERBB3 (erb-b2 receptor tyrosine kinase 3)
- DUSP4 (dual specificity phosphatase 4)
- GUCY1A2 (guanylate cyclase 1 soluble subunit alpha 2)
- ME2 (malic enzyme 2)
- GABRG2 (gamma-aminobutyric acid type A receptor subunit gamma2)
- CD84 (CD84 molecule)
- AGXT (alanine--glyoxylate aminotransferase)
- AOC4P (amine oxidase copper containing 4, pseudogene)
- CD86 (CD86 molecule)
- ALOX12 (arachidonate 12-lipoxygenase, 12S type)
- NUSAP1 (nucleolar and spindle associated protein 1)
- PMS2P3 (PMS1 homolog 2, mismatch repair system component pseudogene 3)
- GJB5 (gap junction protein beta 5)
- ABCC6 (ATP binding cassette subfamily C member 6)
- GMIP (GEM interacting protein)
- APAF1 (apoptotic peptidase activating factor 1)
- BMAL1 (basic helix-loop-helix ARNT like 1)
- CD7 (CD7 molecule)
- ATP6V1D (ATPase H+ transporting V1 subunit D)
- NPC1 (NPC intracellular cholesterol transporter 1)
- GFI1B (growth factor independent 1B transcriptional repressor)
- LSR (lipolysis stimulated lipoprotein receptor)
- OXCT1 (3-oxoacid CoA-transferase 1)
- FXYD3 (FXYD domain containing ion transport regulator 3)
- ACOT13 (acyl-CoA thioesterase 13)
- ABCC8 (ATP binding cassette subfamily C member 8)
- HMGCS1 (3-hydroxy-3-methylglutaryl-CoA synthase 1)
- CHD7 (chromodomain helicase DNA binding protein 7)
- GNG11 (G protein subunit gamma 11)
- STAT5B (signal transducer and activator of transcription 5B)
- GTPBP4 (GTP binding protein 4)
- STK10 (serine/threonine kinase 10)
- ANKRD36BP2 (ankyrin repeat domain 36B pseudogene 2)
- GPX7 (glutathione peroxidase 7)
- AP3S2 (adaptor related protein complex 3 subunit sigma 2)
- ELSPBP1 (epididymal sperm binding protein 1)
- CARMIL1 (capping protein regulator and myosin 1 linker 1)
- CCDC93 (CCC complex scaffolding subunit CCDC93)
- GPATCH3 (G-patch domain containing 3)
- ADSS2 (adenylosuccinate synthase 2)
- DAXX (death domain associated protein)
- HCG4 (HLA complex group 4)
- STK25 (serine/threonine kinase 25)
- FRAT2 (FRAT regulator of Wnt signaling pathway 2)
- ASB1 (ankyrin repeat and SOCS box containing 1)
- ATP5MJ (ATP synthase membrane subunit j)
- MAPKBP1 (mitogen-activated protein kinase binding protein 1)
- RPN1 (ribophorin I)
- ITGA2B (integrin subunit alpha 2b)
- ADAM5 (ADAM metallopeptidase domain 5 (pseudogene))
- FAM215A (family with sequence similarity 215 member A)
- FGF18 (fibroblast growth factor 18)
- ANKLE2 (ankyrin repeat and LEM domain containing 2)
- CCNC (cyclin C)
- CD6 (CD6 molecule)
- ABHD2 (abhydrolase domain containing 2, acylglycerol lipase)
- ARMC8 (armadillo repeat containing 8)
- HROB (homologous recombination factor with OB-fold)
- BCKDHB (branched chain keto acid dehydrogenase E1 subunit beta)
- GK (glycerol kinase)
- JADE2 (jade family PHD finger 2)
- BTN3A1 (butyrophilin subfamily 3 member A1)
- HADHB (hydroxyacyl-CoA dehydrogenase trifunctional multienzyme complex subunit beta)
- GDF2 (growth differentiation factor 2)
